28d WY
Rattus norvegicus, Enrichr library TG GATES 2020

Set type: genes differentially expressed in rat or human cells and tissues after a compound
Resource: https://toxico.nibiohn.go.jp/english/

Genes (2189):
Mmp19, Gfus, Stard13, Fga, Cklf, Loxl2, Scd, Ceacam1, Cxcl12, Polb, Rcn2, Pes1, LOC100912041, Slc2a5, Utp4, Cant1, Lcp1, Fgfr3, ZNF35, Crip2, Atoh8, Shank2, Pik3ap1, Zfhx3, Adam17,
Tmem64, Rcbtb2, Nr3c1, Anapc16, Akr1b1, Bckdha, TIC1, Rcl1, Psmb10, Usp21, Lilra5, Smc5, Shc4, Lyrm2, Kng2, Gfra1, C13h2orf76, Hs2st1, Anxa1, Fam180a, Pter, Ifitm1, Atp11a, Tubb2a, Pxdc1,
Acadsb, Oxsm, Uri1, Dag1, Mphosph6, Mmp2, Dab2, Dmgdh, Rpl4, Slc25a10, Nfe2l1, Decr2, Slc16a1, Mthfs, Stard4, Usf3, Enc1, Tram1, Nfat5, Aldh1a3, C1galt1c1, Vps37a, Ptprj, Ccdc66, Rin3,
Dusp22, Arhgap25, Gcgr, Mfsd2a, Bop1, Tmem147, Chodl, Psat1, Neu2, Dcaf11, Wipf1, Col6a3, Gramd2b, Slc25a38, Myrf, Mamdc2, Cpsf6, Bmp4, Dpt, Ptpn1, Mecr, Naa20, Spin2b, Phkb, Slc4a4,
Qtrt1, Pdia5, Pex16, Praf2, Btbd10, Ndufaf4, Snrnp48, LOC134484068, Il18, Orc5, Dnajc12, Hmgcl, Rab30, Utp20, Tmem160, Prxl2c, Dtx4, Copg1, Lap3, Rnf31, Nip7, Arpp19, Sh2b3, Pa2g4, Impact,
LOC100909491, Entpd1, Rdh7, Zdhhc2, Psmd14, Apool, Apcs, Rpp21, Pdxkl1, Ptprm, Dpys, B4galt1, Faxdc2, Smim20, Arl6ip5, Cxxc1, C7h19orf25, Rnps1, Fam8a1, Psma6, Tfap4, Hmgcs2, Vnn1, Rabl2, LOC684841,
Colq, Scn1b, Baz1a, Slc22a25, Trmt6, Nfatc4, Hnf4a, Got1, Tvp23b, Zmym1, Elp6, Klf2, Slco1a4, Pcdh18, Ggct, NUDT10, Ssx2ip, Gemin4, Abhd11, Fads2, Rpp38, Rtp4, Mnat1, Nol8, Ddx52,
Manea, Dpp4, Arpc2, Cebpg, Ndst1, Metap1d, Soat1, Mterf2, Dcun1d4, Rbmxl1, Ddx39b, Acsf3, Slc2a2, Tmem63a, Rgs16, Crem, Dhdds, Ccl6, Tmem87b, Ca5a, Psma2, Bex3, Tmem176a, Rplp2, Rab11fip4,
Pex11a, Acot8, Wdr43, Ca3, Pctp, Rhof, Pon2, Enpp3, Ehd1, Eif4a3, Gpc4, Eci2, Cdo1, Trmt10c, Hspa4l, Slc16a13, Sh3glb1, Ces1c, E2f5, Bysl, C1qc, Ppia, Nsa2, Mrps2, Tor1aip2,
Cd38, Ergic1, Daam1, Slc25a15, Jpt2, Pon1, Nop56, Cluh, Plcxd2, Aldh3a2, Xylt2, Myc, Gstp3, Nceh1, Tusc3, Hspa5, Parp14, TRIM30E-PS1, Flywch2, Cd63, Anxa3, Asph, Bnip1, Tmem204, Serinc2,
Agmo, Mtrf1l, Prxl2b, Psmd13, Acot2, Gramd1b, Cmtm8, Hspe1, Yeats4, Capn1, Gsdmd, Tars3, Cops9, Ppp2r2d, Icoslg, Grn, Irf2bp2, LOC102550606, Ggt5, GM10698, Slc7a1, Spice1, Ms4a6a, Col18a1, Bdnf,
Oga, Fzd4, Thnsl1, Zeb2, Tlcd4, Lman1, Pak1ip1, Fpgs, Iars2, Amotl1, Pdia4, Tomm5, Id4, Gde1, Mmachc, Ech1, Niban1, Atp2b2, Ctsh, Serpinf2, Gyg1, Pla1a, Siae, C11h21orf91, Pnrc2,
Bgn, Hif1a, Ugdh, C5h1orf122, Pah, Gas6, Thumpd3, Tc2n, Acad11, Kgd4, Arap1, Gar1, Lect2, Plxnb2, Snx10, Cxcl11, Dap, C1qa, Nsmce1, Dimt1, Gpam, Prrg4, Slc25a4, Rtf1, Hpn,
Cyp39a1, Siral2, Rac2, Psmb8, Papss1, Shb, Gla, Cd302, Ikbip, Mrps34, Slc22a8, Clmb, St6gal1, Cmbl, Tgoln2, Scrn1, Tango2, Srsf10, Exosc5, Meis1, Islr, Enpp2, Omd, Idua, Prelp,
Med6, Cyp20a1, Ap1s2, Mink1, Traf3, Ptprs, St3gal1, Gpalpp1, Ednra, Icmt, Dhx40, Lyz2, Nme3, Cebpz, Inmt, Ktn1, Stx4, Dab1, Akap1, Nol6, Dnajc13, Acsl3, Cd1d1, Dspp, Gprasp2,
Arhgef19, Itgb3, Bbs4, Ppp4r2, Slc22a3, Naga, Polr1f, Ankh, Acaa2, Mcf2l, Sptbn2, Nipal2, Emc6, Serpinf1, Npr1, Setd7, Ugt2b34l1, Acsf2, Igsf10, Ptgfrn, Swsap1, Rps5, Nmd3, Bace1, Stac3,
Id3, Hemk2, Kif11, 6430548M08Rikl, Prkag2, Lox, Tmsb4x, Them4, Dhtkd1, Mat2a, Lpgat1, Fbxo33, Dpy19l3, Hspb1, Hyal3, Rrbp1, Rasgrp2, Fntb, Asf1a, Itgav, Parvb, Pbxip1, Abcg8, Gstt1, C2h4orf46,
Cdc42ep1, Slco1a6, Tmem37, Itm2c, Pex19, Slc17a4, Acaca, F5, Khk, Cyp2c6, Lrpprc, Ldhd, Nadk2, Selenop, Ccdc28b, Slc39a14, Ttyh3, Mapkapk2, Rhobtb3, Srsf4, Retsat, Cdpf1, Ostf1, Alkbh1, Timm21,
LOC102555644, Slc30a1, Exosc3, Smo, Bola3, Timm8a1, Col5a2, Slc66a3, Csf1r, Bdp1, Hes6, Fcer1g, Popdc2, Mettl16, Fgl1, Capg, Pno1, Sult2a6, Tcf21, Bhmt2, Mrpl48, Gstt2, Ccdc80, C4bpa, Gls2,
Alad, Ly6e, Rcan1, Znrf2, Aldh5a1, Tmem184c, MOBQ2, Zfp414, Lman2l, Coro1c, Ifitm2, Atp2a2, Nim1k, Apoa1, LOC102554026, Afg2a, Rabggtb, Gadd45g, Nolc1, Gtf2h1, Rnd2, AY036118, Xrcc5, Eif1b, Pnp,
Sdsl, Uggt1, Bcas3, LOC100911534, Mtif2, Ucp3, Afmid, Cpt1b, Fubp1, Foxp2, Fhit, Grk6, Tef, Plcb1, Rhbdd1, LOC102549203, Ccl5, Sema3d, Aimp1, Kif13a, Zfand2a, Thg1l, Mgme1, Srsf6, Gjd3,
Tomm20, Ccny, Trim37, Akap7, Emilin1, Sash1, LOC102550824, Wfdc1, Ttc7a, C2cd2l, Ss18, LOC102549726, Tsr1, Znf846, Cyp3a18, Ndufa3, Acad10, Nars1, Cpq, Ppox, Serpina3m, Rnase4, Zcchc24, Ctps1, Wfdc21,
Mospd2, Cct6a, Lipc, Fastkd2, Sod3, LOC100365089, Srfbp1, Nrep, Tsc22d1, Mbd2, Serpina4, Cgnl1, Vbp1, Sdf2l1, Gucd1, LOC100912602, Cd5l, Slc16a6, Nap1l1, Eif2a, Eea1, Fyb1, Cct3, Them7, Nkain1,
Ypel3, Kti12, Sgf29, Abcb9, Fundc2, Glrx3, Pnpla8, Klhl2, Psma4, Slc30a10, Ube2e3, Gne, Abracl, Slc27a1, Cox6a1, Fcgr1a, Ttc36, Scrn2, Dusp1, Slx4ip, Trpm4, Impa2, Cox14, Psph, Cidea,
Txlng, Ufd1, Opn3, Hadhb, Coq8a, Rcbtb1, Ephb6, Kdr, C2h5orf22, Rarres2, Rrp1, Hnrnpa2b1, Cnpl, Lactb2, Rpl18a, Det1, Upb1, Rnf126, Rad23a, Parl, Asgr2, Tmed3, Skap2, Rad17, Rnf169,
Msrb3, Elapor1, Chchd6, Mrpl9, Yars1, Zyg11b, Gbp2, Cyp4f6, Adcy10, Gtpbp3, Acads, Msra, Pltp, Rxrg, Camk2d, Apoa4, Dcaf6, Agtr1a, Ccnb2, Aass, Gtf2h2, Brix1, Pals2, Ca2, Pptc7,
Cinp, Gnat3, Fam110a, Tnfaip2, Ldlr, Zfp703, Nol11, Tuba4a, C8g, Bbs2, Serpind1, Cops7a, Trmt10b, Iqgap2, Lipe, Glyat, Ugt2b15, Slc13a4, Nans, IFI211, Zfyve21, Fam117b, Caprin1, Cyp2f4, Cd4,
Cyp3a9, Gart, Fcgr3a, Tyro3, Sft2d2, Cyp4v3, Zfp36l1, Tpm3, Ppcdc, Spata13, Fbxl4, Bcl3, Rasgrp3, Tbcd, Ednrb, Slc16a12, Chchd7, Lrat, Maob, Acot4, Stat2, Snapc4, Bmyc, Manf, Eppk1,
Mars1, LOC100912093, Lrp5, Arhgef16, Mbp, Gale, Id2, Cyp2j4, Epcam, App, Aif1, Arih1, Smoc1, Ipo4, Pik3c3, Eif3f, Zfp655, Eef1akmt1, Iqsec1, Asrgl1, Ramp1, Trmt61a, Pdcd4, C4bpb, Ptgr3,
Nme2, Psmd2, Cabcoco1, Lgmn, Lsm3, Cyp2t1, Tma16, Gpcpd1, Rad21, Afp, Ercc6l2, Hnrnpa1, Lin7a, Arhgap24, Nup37, Mta3, Aqp3, Itih1, Rtca, Slc9a5, Cry1, Plekhm1, C8h11orf65, Ptprd, Cblb,
Sdc1, Med11, Gmcl1, Zfp874b, Rnf39, Lamc2, Itgb2, Smim1, Grb10, Lrrc59, Alcam, Hdhd2, Hmgcr, Vamp7, Rbmxl2, Cpt2, Ipo7, Polr2f, Acp3, Ang, Aldh1l2, Ugp2, Nsd3, Prune2, Cyp2d4,
Cgn, Bcl6b, Pkdcc, Cyp4a3, Ltbp4, Sorl1, Ociad1, Ak6, Cacna2d3, Acat1, Selenok, Ets1, Rnf213, Ptpn4, Lonp2, Sec16b, Coq7, Neurl1, Aig1, Ttc27, Cyp26a1, Gprasp3, Rnf138, Lrrc51, Atf4,
Pnpo, Tkfc, Gaa, Dpagt1, Aqp8, Nmt2, Irf9, Adgrv1, Utp25, Smarca2, Slc45a3, Fam13c, Hlcs, Ddx18, Acot1, Cadm1, Kiaa0040, Mgat2, Cep70, Vipr1, CBM2, Slc25a17, Umps, Mylk, Acot9,
RPL31-PS25, Pla2g12a, Tmem38b, Pdk4, Ddx31, Blm, Abtb3, Dab2ip, Ghitm, Hmces, Abcc8, Eif3a, Psma7, C7h8orf33, Abhd16a, Acvr1c, Usp10, Stard10, Sgms1, Etfa, Pck2, Pdrg1, Ftcd, Abcc2, Eif3m,
Sh3gl3, Rtn4rl1, Slc39a8, Rangrf, Gulo, Zfp672, Trim5, Crym, Lsm10, Kank1, Tm7sf2, Tspan7, Hpcal1, Ankrd28, Lcat, Gpatch2, Gpatch4, Eng, Rdh10, F11r, Oaf, Rbpms, Bmp8a, Ppan, Adar,
Zyx, GM11808, Pomgnt1, Slc12a2, Eif1ax, Slc41a2, Tsc22d3, Depdc7, Ywhaq-ps1, Bcl2l14, Magt1, Eva1a, Cryab, Appl1, Acot3, Chpf, Klkb1, Tfpi, Hibch, Slc6a6, Arl6, Ctdsp2, Tle4, Gmfg, Stn1,
Slc46a1, Cab39l, Hsdl2, Ca1, Pex14, Vps37b, Slc10a2, Prelid2, Cygb, Parp1, Sema3c, Slc2a1, Ptprn2, Slc39a4, Slc6a13, Cdk2ap2, Gucy1a1, Psmc2, Pdia6, Vasn, Slc25a23, Ptp4a2, Trub1, Ablim1, Lgals8,
Mpv17l, Pou3f3, Lrp3, Tmem144, LOC290071, Rbm47, P2ry2, C2cd2, Eid2, Slc22a23, Hacd3, Pxdn, S100a10, Ltv1, Phf19, Slc22a30, Slco2a1, Trim47, Crot, Bche, Clec4f, Afg3l2, Sema6d, Slc39a7, Baat,
Xpot, Ehd3, Acot12, Prrc2a, Zfyve28, Rmdn2, Pla2g6, Slc25a25, Tyk2, Acadl, Gstm1, Cdkn3, Crat, LOC102555400, Dao, Aoc1, Tmem209, Actn1, C18h5orf63, Slc27a2, Anxa4, Uqcc6, Eeig2, Ddhd1, Phb2, Prmt3,
MUP8, Carhsp1, Ccnb1, Pfdn4, Atp5if1, Pold2, Tnfrsf1a, Gorasp2, Cldn14, Hacl1, Lpl, Slc25a37, Dipk2a, Slc26a1, Gpr108, Nags, Apom, Amh, Tsku, Adgre1, Gchfr, Ccl24, C2h3orf80, Smc6, C1h19orf12,
LOC286987, LOC102546784, Sik3, Plce1, LOC100910424, Pxylp1, Abhd1, Hspd1, Hgsnat, Amacr, Adamts7, Apeh, Plau, Rbp1, Col3a1, Abhd12, Gm2a, Ppp1r14a, Nt5c3b, Nop16, Acadm, Hsd17b4, Gpt2, Colec11, Rig1,
Me1, Aco2, Entpd5, Dpp7, Tfam, Ift57, Tmem127, Eepd1, Myo1b, Pdgfra, Pdia3, Stard3nl, Lysmd2, Nol12, Fgf21, Pde4b, Drc3, Ralgapa1, Pheta1, Ndrg2, Nt5e, Cflar, Dhrs4, Tmem185b, Tent5c,
Timm10b, Aldh1b1, Tp53inp2, Hnrnpu, Wdr45, Mrpl16, Rai14, Ccl9, Cd163, Cnn3, Eprs1, Rab32, Mrpl17, C1S1, Fam107b, Pkhd1l1, Srsf9, Slc17a3, Gstm2, Nbea, Ppp1r21, Ftsj3, Impdh2, Ptprf, Mthfr,
Tefm, P2rx5, Styxl1, Rprm, Ifngr1, Polr1b, Clybl, Papss2, Ino80c, Plekha1, Prkcb, Sez6, Fam120c, Acadvl, Kcnj15, Srd5a1, Tax1bp3, Cyp51, Spon2, Wdfy2, Serpina11, Suclg1, Rab38, Dnaaf10, Shisa5,
Fzr1, GM50478, Sidt2, Eif2s1, Casp4, Slc22a5, Map4k4, Tpp2, Usp12, Eif1-ps3, Iyd, Hadha, Usp11, Myo18a, Mtmr11, Hsd17b13, Sparc, Sqle, Prmt7, Asah1, Il33, Nrdc, Dtd1, Dsg2, Fggy,
Odc1, Mapk9, Qpct, Csrp1, Abcg1, Esf1, Cnpy4, Apex1, C5h1orf50, Chrna2, Spg7, Rbfa, Bbox1, Tmem120a, Nudt13, Acacb, Sel1l, Ndc1, Pde8a, Gca, Cul3, Eef1e1, Slc25a48, Lasp1, Lcnl,
Rrp12, Tmbim7, Apip, Mdfic, Slc28a2, Extl1, Polr2m, Vldlr, Scnn1b, Hykk, Gbe1, Adig, Angptl6, Timp2, Aldh1l1, Tnfrsf12a, Ssu72, Zfand6, Lclat1, Selenon, Nudt6, Arpc1b, Mrps33, Samm50, Nifk,
Naa15, Aqp1, Bmf, Ptgfr, Lepr, Aggf1, Rassf8, Creb3l3, Smim26, Slco1b2, Igg-2a, Sanbr, RT1-Ba, C1qbp, Nrp1, Haao, Zfp612, Apoc2, Snrnp25, Apoa2, Slc33a1, Klf10, Mapk1, Nabp1, Dusp6,
Eva1b, Antxr2, Dhfr, Tp53rkb, Adam15, Smim22, Aldh1a7, S1pr1, Chmp4c, Trip10, Pcid2, Etfdh, Agpat3, Adgrf5, Cyp2j3, Farsb, Cd53, St6galnac3, Rasl10a, Tnfsf13, Lypd1, Cxhxorf38, Slc60a2a, Abhd2, Thoc2,
Cfh, Gga2, Cpt1a, Cd99l2, Ca8, Sub1, TCPM1, Myo5b, Acbd4, Inhba, Saxo4, Sec24d, Uckl1, Serpine2, Irgm2, Atg9a, Cdca7, Acy3, Nup98, Zdhhc13, Abcc6, Slc4a1, Zhx2, Gnpat, Thumpd1,
Cpb2, Slc27a5, Sbno2, Cyp4f1, Il1r1, Abhd3, Wsb2, Sulf2, Csnk1e, Pik3c2g, Rtn4rl2, Cd68, Riox2, Nob1, Alg12, Hdhd3, Xk, Commd6, Dnajb11, Atad3a, Cmtm6, Pck1, Cpn1, Txnip, Cyp17a1,
Nherf2, Nme6, Ccdc174, INF2Q, Slc35a3, Pip4p2, Kif21a, Syf2, Igfals, Dsc2, Rbbp8, Akr1c3l1, S100g, Coq3, Cr1l, Myo1c, Cimap1b, Nol3, Nox4, Elovl6, Sugct, Med31, Slc25a33, Srgap2, Ndufv3,
Zscan12, Coa4, Creld2, Dhps, Pgpep1, B2m, Cap2, Macrod2, Abhd4, LOC100911946, Prkce, Ybx3, Cyp4a8, Csgalnact1, Prrc1, Gspt2, Gdf15, Tceal1, Zfp202, Mup4l1, Ugt2a1, Ccn2, LOC100909675, Brd10, Glt1d1,
Agxt, Oaz2, Rpl23a, Lrtm2, Gtpbp4, Elp1, Tbl1x, Col14a1, Psen2, Swap70, P4hb, Gtf3c3, Ift25, Ibtk, Cyc1, Mrpl35, Txnrd3, Apoa5, Abi2, Fads1, Atp6ap1l, Qsox2, Idi1, Atp6ap2, Abca8a,
Rtn4, LOC102547700, Rbl2, Jazf1, Inpp1, Mrc1, Elovl2, Psmc5, Avpr1a, Bnip2, Dio1, Bscl2, Ten1, Mab21l3, GM14744, Hsd11b1, Polg, Ifrd1, Spata33, Rad52, Clec2d2l2, Tyms, Tmem14c, Gtf2b, Prkcd,
C1qb, Arsb, Gpsm2, Slc44a4, Ppp1r3b, Rdh5, Ecm1, Coq10a, Cfi, Cers6, Ces1e, Mcrip2, Man1a2, Fitm2, Nupr1, Piezo1, Gpkow, Gpr146, Rnf217, Ptms, Icam2, Mreg, Zbtb44, Pcbp4, Aco1,
Cept1, Calr3, Aldh1a1, Ermp1, Comtd1, Pcnp, Ngrn, Taf1d, Ctss, Slc18a1, Tbc1d2b, Fbxl8, Sds, Zfp423, Acsm2, Ddx28, Acot7, Eif4b, Tshz1, Slc22a1, Ttc28, Rab40b, Mafb, Slc29a1, Homer1,
Gadd45a, Idh3g, Paqr7, Sec61a1, Slc38a3, Glrx2, Cobl, Zfp593, Itih4, Kcnj8, Kmo, Smyd5, Cldn3, Fabp7, Vma12, Ankrd46, Mphosph10, Aadac, Fbxl5, Ugt2b, Pitrm1, Map4k2, Dstl1, IGHM, Dyrk2,
Cask, Miga1, Bud23, Nek7, Sardh, Polr2e, Prkdc, LOC100912469, Ass1, Dnajc18, Gsap, Fstl1, Ctnnbip1, Nhlrc2, Rnls, Pdcl3, Prodh1, Il18bp, Dact2, Pmm1, Pm20d2, Crybg2, Ca14, Sppl2a, Msrb2,
Rchy1, Atp1a1, Mtg1, Pklr, Whamm, Sars1, Ddhd2, Insig2, Nme4, Aph1a, Fsaf1, Klf11, Spink1, Ffar2, Cops3, Prr5, Hpf1, Ppme1, Apoc4, Ogdh, Slc24a3, Wdr12, Enpp1, Sec22b, Prcd,
Nfu1, Sik2, Pld4, Rpl12, Sun2, Hexim1, Apon, Rpp40, Cct2, Emc2, Atp8a1, Akr1d1, Angptl3, Tcerg1, Fgfr4, Scrn3, Isoc2b, Mrpl23, Hscb, Cep95, Lhx2, Mplkip, Cd48, Gatm, Slc20a2,
Stom, Timcc, Nucleolin, Trmt1, Cd46, Cox15, Mgat1, Hoga1, Lyplal1, Taf4b, Orc3, Abat, Mgat4b, Abhd6, Sidt1, Angptl2, Il7r, Plin2, Lyrm9, Ackr4, Fgl2, Selenbp1, Ssr1, Rad9b, Mettl15,
Cct4, Gosr1, Chchd10, Wdr3, Rapgef4, Rpf2, Rgma, Nup205, Psmb2, Alpl, Miox, LOC100911030, Nab1, Msmo1, Sybu, Chchd3, Zfp142, Noc2l, Ehhadh, Znrf3, Marcks, RT1-S3, Tcirg1, Gars1, Nfe2l2,
Psmg2, Mlycd, Fkbp3, Noct, Rbis, Nat8, Topbp1, Nmi, Olr59, Ipo5, Mrps18b, Eif4ebp1, Rnf5, Slc37a4, Pla2g4a, Man1a1, Pdgfrb, Ces1d, Ctsc, Ak1, Itga7, Ccdc86, IRGM1, Plekhb1, Snx24,
Ilf2, Npepl1, Tcn2, Twsg1, Zbed3, Ssr3, Tmem106b, Sdc2, Pdp2, Aldh2, Eif2b3, Ptprk, Bzw2, Mpc1, Clic4, Pth1r, Armc9, Rrs1, Eif3g, Dynll2, Pradc1, Htatip2, Arhgef28, Amy1, Ddc,
Wipi2, Pgrmc2, Slc25a13, Banf1, Hnrnph1, Rassf4, Ciao2b, Ptn, Srp19, Slc15a3, Akr1c3, Cd14, Tnfrsf9, Obp3, Adss1, Tmem97, Asl, Chek1, Rab31, Odf2l, Dtx3l, Cdk4, Emc9, Mrto4, Fam174c,
Gemin8, Rrp15, Lhfpl1, Tpd52, Xiap, Cbx1, Eif3c, Nap1l3, Adtrp, Mrpl47, Plin5, Foxh1, Arhgap26, Ctsd, Pcsk6, Hsd17b10, Coro2a, Gsk3b, Maf1, Fgfr2, Sult1a1, AMD2, Zfp518a, Cdkl2, Zfp386,
Slc46a3, APOO-PS, Sh3bgrl2, Dgat1, Mmp24, Nbn, Pls3, Timm17a, Peli2, Tor3a, Cited2, Adsl, Acp5, Abcg2, Rarb, Ggta1, Fyco1, Leng1, Sertad1, Tmem123, Dcxr, Abhd14b, Klf12, Abhd15, Napsa,
Prmt2ip, Acss2, Gna12, Glyctk, Rbm38, LOC100361067, Notch2, Tpr, Zpr1, Klhl22, Lztfl1, Mindy1, Clpp, Gmppb, Rars2, Ugt2b1, Gzma, Gng12, Fgr, Hectd1, Zfas1, Reep6, Col1a2, Tspo, Ankrd17,
Evc, Prpf4b, Calcrl, Igfbp3, Polr3g, Tp53i13, Czib, Mybbp1a, Sec63, Tex2, Krt10, Surf4, Poteml2, Xdh, Sord, Gas5, Zswim6, Rab11fip5, Col4a5, Tpm4, Reps2, Ctla2a, Pard3, Sult1c2a, Slc3a2, Tacc3,
St6galnac4, Eaf1, Gfra3, Psma1, Id1, Vdac2, Gusb, Sult2b1, Akr1c14, Stx2, Bfar, Ero1b, Rida, Afm, Mims2, Ostn, Mcm10, Tek, Oxsr1, Srpk1, Imp3, Ltc4s, Nectin3, Slc23a2, Serpina7,
Nr5a2, Ddx20, Clcn5, Gpr68, Coq5, Mad1l1, Apmap, Mrm3, Arhgap5, Ptgs1, Tmem176b, Cmss1, C20h6orf136, Mbl1, Ddx19b, Nherf1, Mb21d2, Zmynd11, Dhrs7, Awat1, Arfgap3, C8a, Ablim3, Zwint, Vps36,
Dll1, Fetub, Smco4, Cyp4a1, Exosc4, Phgdh, Smap2, Lpar4, Ppcs, Scarb2, Fn3k, Atp6v1e1, Polr1d, Prr15, Aldoa, Arhgap35, C3h9orf78, Gstk1, Mttp, Pts, Xtbd1, Wdr44, Nopchap1, Yrdc, Slco1a1,
Bmp5, Anxa7, Nqo2, Slc43a1, Lama3, Slc25a20, Ptrh2, Tmem184b, Ankrd27, Pabpc1, Acsl1, Rhob, Sh3bp4, Edem1, B3gnt2, Dennd2d, Gnl3, Fabp2, Creld1, Tbc1d15, Polg2, Psmd6, Angptl4, Acmsd, Nudt16,
Hmox1, Nr2c1, Zkscan1, Jcad, Esr1, Adra1b, Itgal, Mpdz, Otud1, Psmd12, Htra1, Erp44, C8b, Npdc1, Aqp7, Atox1, Rogdi, Cyp7a1, Pnn, Fermt3, Miga2, Ppp2r1b, Npat, Grpel1, Pak1,
Tomm6, Rhbdf1, Zfp455l1, Pmepa1, Mrpl32, Gcnt2, Mrpl49, Slc6a20b, Timm9, Cadps2, Gpx3, Tysnd1, Caprin2, Mtmr7, Lamc1, Phlda3, Avpi1, Cct8, Igdcc3, Zfp869, Hmgn2, Dph5, Mterf4, Eml1, Nacc2,
Mrpl44, Eef1akmt2, Glcci1, Vcl, Dnajc15, Znrd2, Shroom3, Wbp1l, Reln, Yars2, Slc25a21, Pdhx, Tfec, Dnm1l, Sorbs1, Atp6v0d1, Cd300c2, Plbd2, Anks4b, Slc38a10, Vav1, Slfn5, P2ry14, Cfhr1, Asns,
Apaf1, Osbpl1a, Prdx4, Susd2, Stk24, Psmg3, Acbd6, H6pd, Ldha, Arhgap12, Adamts1, Rnf141, Parva, Tmem263, N4bp2l1, Vtn, Trib3, Calr, Iars1, U2af1, Vwa8, Cyb5r3, Aldh4a1, C1h19orf48, Nup58,
Gprc5c, Cd47, Pm20d1, Rps24, Dennd6b, Dhcr7, Eif2s2, Fmo3, Spmip11, Sdad1, Olfml3, Ca5b, Duoxa1, Nif3l1, Nfkbiz, Exosc9, Slc31a1, Flii, Ppa2, Chchd5, Alg8, Tsfm, Ugt2b34, Ift122, Map1lc3a,
Ppp2r2a, Trappc4, Kat2b, Jup, Hyou1, Adpgk, Slc30a7, Gpld1, Sigirr, Unc93b1, Magohb, Adam22, Xpnpep2, Pfdn2, Dpyd, Mybl1, Bkgd, Hcst, Aplp2, Tmem163, Fkbp2, Fabp4, Cyfip2, Ttc32, Rnf152,
Ece1, Cav2, Vxn, Lysmd4, Hgd, Pdxp, Jam3, Nutf2, Mrpl50, Fdps, Mdn1, Khnyn, Anp32b, Abcb1a, Qrsl1, Stard5, Snx21, Mmd, Arl6ip1, Foxa3, Igfbp1, Cd200r1, Pkib, Axl, Gmfb,
Ube2e1, Anapc11, Lig3, Zbtb20, Asap2, Chd9, Nop58, Drosha, Cth, Cldn25, Stab2, Rnf19a, Slc19a2, Krt23, Mrpl57, Dnajb5, Adora1, Noa1, Immt, Ppa1, Abhd5, Ergic2, Ndufa7, Wdr89, Hao2,
Eci1, Saxo6, C1rl, Nudt2, Il17ra, Rsbn1, Diablo, Cndp2, Aspg, Mlh1, Gpr155, Ckb, Chkb, Mnd1, Echdc1, Utp14a, Pfkm, Cfd, Jpt1, Hpgd, Hsp90ab1, Slc35a1, Cdh2, Bicdl1, Fmo1, Adora2b,
Pon3, Dlc1, Col6a1, Ica1, Ubl3, Pam16, 1700020N01Rikl, Cfap298, Fcna, Fabp3, Rbm34, Cct5, Pfkfb1, Tfpt, Chd1l, Cyp3a23-3a1, Polr1c, Pabpc4, Cript, Sdc4, Pank1, Cds1, Sh2d4a, Ninj1, Rimkla,
Selenow, Cyp4f5, Scfd2, Hdc, Apoc3, Tpst2, Fbxo21, Ethe1, Zbtb21, Ipo11, Hsd11b2, Per2, Elovl1, Decr1, Asgr1, Gclc, Mpeg1, Hsd17b6, Rph3al, Lpcat3, Slc25a42, Dhrs7b, Otud6b, Abi3bp, Ifitm3,
LOC102552369, Por, Tfb1m, Kntc1, Abcc3, Mrps30, Riok3, Nup43, Prmt5, Kif16b, Upf3b, Cpsf2, Cyp1a2, Tmem219, Dmac2l, Gid8, Syncrip, Mpc2, Rcc2, Ier3, Laptm5, Mgll, SUPT3, Atg16l2, Gatb,
Nudt4, Serf1, Hdgfl3, Plaat1, Aqp9, Fmo5, Tstd3, Myo10, Gpd2, Frmpd4, Smtn, Adipor2, Adgra1, Agmat, Golph3l, Tmed9, Lima1, Steap4, Ddx21, Unc5b, Sgcb, Resp18, Phf21a, Slco2b1, Ttc39b,
Rnaseh2c, Mycl, Ptges2, Bag3, Etfbkmt, Trim2, Pgam5, Dnajc3, Akr1c1, Pex39, Golga5
